# Fluvoxamine_NCI-H2122

Organism: Homo sapiens
Source: Harmonizome dataset Tahoe Therapeutics Tahoe 100M Perturbation Atlas
Set type: drug perturbation
Association: gene-drug perturbation associations by differential expression of gene following drug perturbation
Measurement: gene expression by RNA-seq

Fluvoxamine perturbation in NCI-H2122 cell line (Tahoe Therapeutics)

Increased expression (100):
PDE4D ERRFI1 RNF145 DSCAM NDRG1 TRIO ELL2 LAMB3 JMJD1C BTBD9 SLC2A1 ZNF292 FNIP1 PSME4 GBE1 ATP2C2 RUNX1 CCNY COG5 PUM2 RBMS3 MBNL2 PSD3 MLLT10 RBFOX2
CEMIP RAB7A PRKCA CA12 NUP58 NBAS HOOK2 SLC5A3 ERC2 PAG1 RNF19A TAF15 BACE2 TANC2 VMP1 KLF6 AKAP13 EFNA5 SBF2 MYCBP2 NIPBL LAMC2 PAN3 ARHGAP12 CDC42BPA
WAC CERT1 PCM1 RERE SPTBN1 SEC31A SDC4 NEDD4L HNRNPU AGAP1 MMAB GNPDA1 SMAD3 ZNF207 KMT2E CTBP2 NFAT5 YWHAE ARHGAP21 ACTN4 KDM3A PTPRM CSNK1A1 NCOR2 ESYT2
SAMD4A HUWE1 TPT1 ASPH ANXA1 LMTK2 EGFR TSC22D2 FMNL2 EPS8 FNDC3B PDE10A WSB1 SMURF1 RAB1A HNRNPA2B1 USP34 RICTOR PTK2 MAP4K5 ZSWIM6 UBR5 DYRK1A ANKRD11 RORA

Decreased expression (100):
- HSP90B1 (heat shock protein 90 beta family member 1)
- VIM (vimentin)
- FTL (ferritin light chain)
- ZC3HAV1 (zinc finger CCCH-type containing, antiviral 1)
- AKAP9 (A-kinase anchoring protein 9)
- MAGI2 (membrane associated guanylate kinase, WW and PDZ domain containing 2)
- MYO1E (myosin IE)
- ANXA2 (annexin A2)
- NCOA3 (nuclear receptor coactivator 3)
- RSAD2 (radical S-adenosyl methionine domain containing 2)
- NPEPPS (aminopeptidase puromycin sensitive)
- PABPC1 (poly(A) binding protein cytoplasmic 1)
- MGAT5 (alpha-1,6-mannosylglycoprotein 6-beta-N-acetylglucosaminyltransferase)
- TMSB10 (thymosin beta 10)
- ITCH (itchy E3 ubiquitin protein ligase)
- GPRC5A (G protein-coupled receptor class C group 5 member A)
- RPL23 (ribosomal protein L23)
- RPS19 (ribosomal protein S19)
- ZMYM2 (zinc finger MYM-type containing 2)
- LMO7 (LIM domain 7)
- PTMA (prothymosin alpha)
- PDIA3 (protein disulfide isomerase family A member 3)
- RIGI (RNA sensor RIG-I)
- KMT2C (lysine methyltransferase 2C)
- NEBL (nebulette)
- WARS1 (tryptophanyl-tRNA synthetase 1)
- UBE2H (ubiquitin conjugating enzyme E2 H)
- PARD3 (par-3 family cell polarity regulator)
- ENO1 (enolase 1)
- SEMA3C (semaphorin 3C)
- ERO1A (endoplasmic reticulum oxidoreductase 1 alpha)
- TAX1BP1 (Tax1 binding protein 1)
- PHF21A (PHD finger protein 21A)
- PGK1 (phosphoglycerate kinase 1)
- FNDC3A (fibronectin type III domain containing 3A)
- ASAP1 (ArfGAP with SH3 domain, ankyrin repeat and PH domain 1)
- MAST4 (microtubule associated serine/threonine kinase family member 4)
- POTEF (POTE ankyrin domain family member F)
- HSP90AA1 (heat shock protein 90 alpha family class A member 1)
- GOLGB1 (golgin B1)
- P4HB (prolyl 4-hydroxylase subunit beta)
- YWHAZ (tyrosine 3-monooxygenase/tryptophan 5-monooxygenase activation protein zeta)
- B4GALT5 (beta-1,4-galactosyltransferase 5)
- ATP2B1 (ATPase plasma membrane Ca2+ transporting 1)
- IFIH1 (interferon induced with helicase C domain 1)
- AHNAK (AHNAK nucleoprotein)
- IMMP2L (inner mitochondrial membrane peptidase subunit 2)
- SMYD3 (SET and MYND domain containing 3)
- ATOSA (atos homolog A)
- RPL19 (ribosomal protein L19)
- SQSTM1 (sequestosome 1)
- HSPA5 (heat shock protein family A (Hsp70) member 5)
- CANX (calnexin)
- KIAA1217 (KIAA1217)
- MYOF (myoferlin)
- HLA-B (major histocompatibility complex, class I, B)
- AKAP12 (A-kinase anchoring protein 12)
- B2M (beta-2-microglobulin)
- CD44 (CD44 molecule (IN blood group))
- PRELID2 (PRELI domain containing 2)
- MYO5B (myosin VB)
- LMAN1 (lectin, mannose binding 1)
- TMTC2 (transmembrane O-mannosyltransferase targeting cadherins 2)
- HNRNPC (heterogeneous nuclear ribonucleoprotein C)
- GPC6 (glypican 6)
- BZW1 (basic leucine zipper and W2 domains 1)
- DCBLD2 (discoidin, CUB and LCCL domain containing 2)
- EXT1 (exostosin glycosyltransferase 1)
- RTN4 (reticulon 4)
- TJP1 (tight junction protein 1)
- PELI1 (pellino E3 ubiquitin protein ligase 1)
- MAP4K4 (mitogen-activated protein kinase kinase kinase kinase 4)
- FN1 (fibronectin 1)
- ERBIN (erbb2 interacting protein)
- ITGA2 (integrin subunit alpha 2)
- ACTG1 (actin gamma 1)
- LGALS3 (galectin 3)
- GRB10 (growth factor receptor bound protein 10)
- APLP2 (amyloid beta precursor like protein 2)
- ASH1L (ASH1 like histone lysine methyltransferase)
- USP53 (ubiquitin specific peptidase 53)
- KTN1 (kinectin 1)
- ZNF638 (zinc finger protein 638)
- GAPDH (glyceraldehyde-3-phosphate dehydrogenase)
- SPAG9 (sperm associated antigen 9)
- SVIL (supervillin)
- KDM5B (lysine demethylase 5B)
- OSMR (oncostatin M receptor)
- MUC16 (mucin 16, cell surface associated)
- TOP1 (DNA topoisomerase I)
- PTPN12 (protein tyrosine phosphatase non-receptor type 12)
- MKLN1 (muskelin 1)
- MACF1 (microtubule actin crosslinking factor 1)
- ARIH1 (ariadne RBR E3 ubiquitin protein ligase 1)
- DOCK4 (dedicator of cytokinesis 4)
- KRT17 (keratin 17)
- HERC4 (HECT and RLD domain containing E3 ubiquitin protein ligase 4)
- RPS6 (ribosomal protein S6)
- EIF1 (eukaryotic translation initiation factor 1)
- SRPK2 (SRSF protein kinase 2)
